Gene set: CPC014 VCAP 24H-BRD-A06929388-10.0
Species: Homo sapiens
Database: Enrichr library LINCS L1000 Chem Pert
Set type: genes differentially expressed after treatment with a drug or compound
Resource: https://clue.io/

Up-regulated or higher (12):
- AKT1 (AKT serine/threonine kinase 1)
- BSPRY (B-box and SPRY domain containing)
- CCDC85B (coiled-coil domain containing 85B)
- CD3E (CD3 epsilon subunit of T-cell receptor complex)
- CHIC2 (cysteine rich hydrophobic domain 2)
- EED (embryonic ectoderm development)
- IGFBP1 (insulin like growth factor binding protein 1)
- IQGAP1 (IQ motif containing GTPase activating protein 1)
- KLHL20 (kelch like family member 20)
- LAGE3 (L antigen family member 3)
- NCK2 (NCK adaptor protein 2)
- NREP (neuronal regeneration related protein)

Down-regulated or lower (20):
ABI2, ACSBG1, ACSL5, ADAM17, BIRC3, CCDC144A, CDS2, CHRDL1, ITPR2, KARS1, KCNJ13, KCNJ14, NAXD, NUP210, PAFAH1B1, PLS1, PMEPA1, TARBP1, TUBB6, ZXDB
